Organism: Homo sapiens
Source: Enrichr library LINCS L1000 Chem Pert
Set type: genes differentially expressed after treatment with a drug or compound
Resource: https://clue.io/

Up-regulated or higher (41):
- APOC1 (apolipoprotein C1)
- BATF (basic leucine zipper ATF-like transcription factor)
- ARID4B (AT-rich interaction domain 4B)
- CFAP45 (cilia and flagella associated protein 45)
- CLEC2B (C-type lectin domain family 2 member B)
- CBFA2T2 (CBFA2/RUNX1 partner transcriptional co-repressor 2)
- DSG2 (desmoglein 2)
- DYRK1B (dual specificity tyrosine phosphorylation regulated kinase 1B)
- CA5BP1 (carbonic anhydrase 5B pseudogene 1)
- CLCN7 (Cl-/H+ antiporter 7)
- CR2 (complement C3d receptor 2)
- GNB5 (G protein subunit beta 5)
- AMT (aminomethyltransferase)
- BHLHE40 (basic helix-loop-helix family member e40)
- HTR5A (5-hydroxytryptamine receptor 5A)
- GMNN (geminin DNA replication inhibitor)
- NAXD (NAD(P)HX dehydratase)
- CLTA (clathrin light chain A)
- COPS8 (COP9 signalosome subunit 8)
- CACYBP (calcyclin binding protein)
- NOTCH1 (notch receptor 1)
- EPPK1 (epiplakin 1)
- ALDH9A1 (aldehyde dehydrogenase 9 family member A1)
- ARHGAP28 (Rho GTPase activating protein 28)
- GLUD2 (glutamate dehydrogenase 2)
- CIZ1 (CDKN1A interacting zinc finger protein 1)
- CDKN2A (cyclin dependent kinase inhibitor 2A)
- ABL1 (ABL proto-oncogene 1, non-receptor tyrosine kinase)
- NPRL3 (NPR3 like, GATOR1 complex subunit)
- ZWINT (ZW10 interacting kinetochore protein)
- GHR (growth hormone receptor)
- GABRA4 (gamma-aminobutyric acid type A receptor subunit alpha4)
- DNAJB4 (DnaJ heat shock protein family (Hsp40) member B4)
- ADH5 (alcohol dehydrogenase 5 (class III), chi polypeptide)
- AMZ2 (archaelysin family metallopeptidase 2)
- CHRDL1 (chordin like 1)
- BNC2 (basonuclin zinc finger protein 2)
- CA12 (carbonic anhydrase 12)
- EP400 (E1A binding protein p400)
- COIL (coilin)
- CDC20 (cell division cycle 20)

Down-regulated or lower (20):
AAGAB, ALDH6A1, CDK10, CEP57, CYP51A1, DMWD, ECEL1, ERG, FEZ2, PBX1, POLR1HASP, SLC14A2, TRAM2, ZNF839, ZNHIT6, ZP2, ZPBP, ZRSR2, ZSCAN12, ZYX

Gene set: CPC015 MCF7 24H-salmeterol-10.0
